Gene list: CCL3 KO mouse GSE1680 sample 1188
Species: Mus musculus
Database: Enrichr library Gene Perturbations from GEO
Study: GSE1680
Set type: genes differentially expressed after knockdown, knockout, mutation or overexpression of the named gene
Resource: http://www.ncbi.nlm.nih.gov/geo/

Up-regulated or higher (255):
Mfge8, Mt2, Rpl7, Vbp1, Rpl36, Pip, Slc27a2, Cp, Rmnd5a, Dynll2, Rnase4, Hsp90b1, Psmc6, D17H6S56E-5, Eif1, Nop10, Gm10221, Uqcrh, Selenbp1, Clk1, F3, Tmed4, Ppia, Gclc, Hk1,
Bglap3, Trappc1, Rps6, Rps24, Ly6d, Sult1d1, Eef1a1, Park7, Gm11847, Wls, Snrpd2, Lyz2, Trappc2l, Sdhd, Eif3m, Sf3b6, Msln, Ubc, Ptp4a1, Ddx5, Krt6a, Rps4x, Gm6570, Clu, Sec61g,
Serinc3, Dbi, Rpl3, Rps27a, Slc12a2, Slc15a2, Rac1, Sat1, Cnih1, Lcn2, Spp1, Sprr1a, Pomp, Sumo1, Gsta4, Ltf, Atp5mj, Nsa2, Lgals3, Sgpl1, Bcap31, Rnf13, Rpl6, Adh7, Mgp,
Cox7a2, Muc1, Cnbp, Rps16-ps2, Vamp8, Plat, Rps18-ps6, Omp, Dnaaf10, Rps3, Dcn, Gstz1, Nae1, Gm11353, Fxyd3, Ctsl, Chi3l1, Erh, Psmd13, Reg3g, Cog6, S100a9, Dazap2, Rpl23a, Psma6,
Hif1a, Psma4, Tkt, Cd24a, Rps27rt, Tmem176b, Skp1, Acadm, Atp5mk, Taf9-ps, Apod, BC094435, Cdc42, Perp, Rpl21, S100a8, Atp6v0e, Gtpbp4, Rpl18, Prdx6b, Ly6a, Mmp13, Sdhb, Rps11, Sun2,
Nucleolin, Snrpe, Eno1b, Rpl10a, Rpsa-ps10, Tmem176a, Psmb3, Idh1, Wfdc2, Rpl10, Ca6, Ostc, Eef2, Ccn2, Rgs5, Atp1a1, Eif3j1, Plin2, Stmn4, Sprr2a1, Rpl8, Ppib, Qars1, Gabarap, Cldn4,
Rps5, Rpl34, Atp5po, Dscaml1, Emp1, Esd, Myl12a, Aqp4, Cnga2, Gsto1, Ahnak, Rps19, Psma5, Txn1, Gpx2, Csde1, Psmd4, Micos10, Pnrc2, Arl6, Rpl22l1, Anxa2, S100a10, Hint1, Cebpd,
Serpinb6a, Echs1, Scp2, Ywhaz, Npm1, Sem1, Slc25a17, Rps3a1, Prom1, Rpl37, Rps23, S100a1, Ifitm3, Rpl7a, Rps17, Inmt, Rack1, G6pdx, Prdx1, Uqcr10, Hsd17b12, Slpi, Psmb6, Nampt, Gapdh,
Rpl5, Serpina3n, Ndufv1, Gm14743, Ctsk, Saa3, Hspa9, Lamp2, Map1lc3b, Gstm2, Cab39, Anxa1, Gsn, Pgk1, Btf3, Fam76b, Nupr1, Ier3, S100a11, Cd9, Psma7, Slc25a4, Rps7, Adh1, Tom1,
Psma2, Rps15a, Sprr2b, Cyp2f2, Cops5, Gm15772, Psma3, Vmp1, Pcbp2, Cops6, Rpl28, Ctsd, Rbm3, Ubl5, Arglu1, Ppp1r15b, Tmsb4x, Pigr, Septin7, Cstb, Pea15a, Psmb7, Hp, Ldha, Ctla2a,
S100a5, Prdx3, Tspan7, S100a6, Sult1c1

Down-regulated or lower (345):
Pnpla2, Tmem119, Cebpa, Ddah2, Ppp2r5c, Mup4, Igsf8, Epn1, Scgb1b27, Dap, Capns1, Herpud1, Srebf1, Npc2, Rtn1, Bsg, Nr2f6, Abhd16a, Spcs2, Scarb1, Abcg1, Myh9, Rplp0, Reep5, Ppa1,
Ppp1r14b, Selenoh, Stk40, Rab24, Mxd4, Uqcrc1, Ppdpf, Pitx1, Fkbp4, Unc119b, Sox11, Plxnb2, Ypel3, Macf1, Eid1, Rsph3b, Med22, Tmem205, Rtn3, Lrba, Gltp, H3f3b, Inpp4a, Mef2b, Acaa1a,
Aldh2, Krtcap2, Tubb3-ps1, H2-T13, Wbp1, Rfk, Serpinh1, Ube2r2, Tln1, MARC2, Llgl2, Lrwd1, Rap1gap, Gabarapl1, Cyb5r3, Col1a2, Copa, Srsf9, Atp5c1-ps, Lcn4, Qdpr, Lmo4, Arf5, Phtf1, Jagn1,
Mrpl4, Ybx1, Sprr1b, Entpd4, Calm1, Gtf2i, Eif3c, Itm2c, Bri3, Arl2bp, Dmbt1, Mypop, Smarca4, Atp1b3, Eif1b, Gdi1, H2ac6, Creb3l1, Ly6h, Ubb, Slc12a7, Adcy3, Lcn3, Puf60, Rpl13, Gm9222,
Ptms, Naxe, Mtch1, Uqcrq, Lamp1, Znrd2, Pde6d, Gorasp2, AU021092, Cox7c, U2af2, Igfbp2, Ptgds, Reep6, Llgl1, Tst, Svil, Ubap2, Hcfc1r1, Mir686, Socs2, Galnt1, H2-Eb1, Cxxc1, Mydgf,
Slc66a3, Egln2, Nudt3, Ptov1, Rnasek, Rab5if, Nme3, Gpx3, Mrpl52, Cbx4, Mlf2, Csnk1g2, Arhgdig, Cldn5, Hgs, Col1a1, Pttg1ip, Atf5, Dynll1, Dstn, Nicol1, Aup1, H2-D1, Ndufs3, Arl6ip1,
Gstm1, Pex14, Tpt1, Mdh2, Chd4, Ier2, Vkorc1, Ugdh, Hba-a2, Rnf167, Akr1a1, Ltk, Igf2, Hdlbp, Erdr1x, Srp14, Clptm1, Arhgap39, Ptprf, Ralbp1, Prdx6, Tmsb10, Bag2, Csrp2, Trp53inp2,
Cyp2a5, Itpk1, Prmt2ip, Oaz1-ps, C1qc, Edem2, Cst3, Gsk3a, Atf4, Ugt1a10, Cdcp1, Ehmt2, Basp1, Tsc22d4, Gm10845, Ephx1, Hcn2, Gap43, Htra2, Lypla2, Tuba1b, Cox5b, Cd81, Slc6a6, B4galt1,
Ndufb2, Ly6e, Tagln, Hdgf, Actg1, Zbed3, Islr, Saraf, H2af-ps2, Gnai3, Pcbp1, Ifi27, Apoe, Gpr27, Hba-a1, Pglyrp1, Aard, Rabac1, Rpl41, H2-Aa, Id1, Ppp4c, Ece1, Cd74, Calm3,
Rnf5, Snrpb, Spg21, App, Gnas, Immt, Gng5, Cnn3, Nucb1, Imp3, Gnai2, Rfng, Palm, Tmem160, Grcc10, Tuba1c, Anxa5, Hmgn1, Srp9, Gas6, Tubb5, Rbm42, Atp5f1a, Marcksl1, Chchd10,
Trim28, Slc25a11, Sf3a2, Rer1, Scn1b, Ebf2, Lgals1, Ctbp1, Six2, Map1lc3a, Efna3, Itm2b, Dctn1, Cyp1a2, Plac9, Mrpl51, Npdc1, Gpr12, Emc10, Wfdc18, Rps10, H2bc4, H1f2, Zfp94, Surf4,
Ube2l3, Ndufa7, Ncdn, Cox6a1, Nherf1, Yipf3, Plekhb2, Flii, Gm3724, Plk3, Stmn1, Tuba1a, Smdt1, H2-T18, Trpc4ap, Cisd1, Cadm1, Slc23a2, Sec61b, Sec11a, Ptpn1, Dnm1, Aco2, Rpl27a-ps4, Atp9a,
Nisch, Uncx, H2az2, Gstm5, Klc1, Pgls, Rps2, Gatd3a, Tff2, Slc22a17, Hdac5, Myh14, Mlycd, Copb2, H3c14, Oaz2, Rnaset2a, Ckb, Rnf145, Hdac2, Jund, Sumo3, Septin9, Mrfap1, Kng1,
Spats2, Bgn, Atp6v1g1, Pgrmc1, Nomo1, Alas1, Akirin2, Cyc1, Fth1, Snx3, Tle5, Actb, Ppp6r3, Foxo4, Tubb3, Mcrip1, Slc3a2, Smim14, Eef1a2
